Gene list: BRD-K07303502_Arachidonyl trifluoro-methyl ketone_HCC15_6.0_h_80.0_um
Species: Homo sapiens
Database: Harmonizome dataset LINCS L1000 CMAP Signatures of Differentially Expressed Genes for Small Molecules
Set type: small molecule perturbation
Association: gene-small molecule associations by differential expression of gene following small molecule perturbation
Measurement: gene expression by L1000 assay

Increased expression (45):
CLEC2B SERPINB2 PRR15L ACTG2 KRT23 ATP1A2 TUBB2A RARRES2 THBS2 CD14 ANG HSPA6 RNASE4 HSPH1 HERPUD1 SOX9 SGCB IRAK3 PLIN2 MT1E MYBPC1 1060P11.3 GJA1 ENOPH1 CD163
DNAJB1 PMAIP1 BEX1 HMOX1 TRDV3 TRD SERPINA1 SCN3A RTN2 PDGFD DIPK1A KRT19 HSPA1A SOCS2 AZGP1 FCGBP TRIB3 PDGFRA IGFBP5 GATM

Decreased expression (28):
AK1 CALM1 CD59 CDKN1C CPA3 CPSF1 CYP4F3 FOLR1 FPGS GATA2 GNAS IFITM1 IGFBP3 KANK2 KCNJ15 LTF MAMLD1 NPC2 PEBP1 PODXL PPP2R5A PUF60 SERPINE2 SLC39A4 TCN1
TGFBR2 TPSAB1 TPSB2
